Organism: Homo sapiens
Source: Enrichr library LINCS L1000 Chem Pert
Set type: genes differentially expressed after treatment with a drug or compound
Resource: https://clue.io/

Up-regulated or higher (90):
AASS, ABAT, ABI2, ACKR4, ACTN2, ADAM28, ADCY2, ADH5, ADRA2B, AGAP2, AGPAT1, AKAP13, ANGPT2, ANP32A, ARHGAP35, ARID4B, ASRGL1, ASTE1, ATP2A3, ATRAID, BCAR3, BLNK, BLOC1S1, C2CD5, C5,
CA14, CASKIN2, CASP6, CBLL1, CCL25, CD4, CDH3, CDKN1A, CDKN2A, CEBPD, CENPN, CEP76, CPA4, CRB1, CSHL1, CTF1, DCAF10, DDX19A, DHX9, DNAH9, DNMT1, DNMT3A, DOCK9, EDA, EPOR,
FAIM, FBXL12, GABRB1, GDI2, GRID2, HESX1, HEXIM1, HFE, HK2, HSD17B11, IGF1R, ISYNA1, ITCH, JUN, KCNJ12, KRT31, LGALS4, LHCGR, LOC100508797, MAIP1, MAP4K5, MNAT1, MSRA, MVB12B, NCKAP1,
PDE4DIP, PGGHG, PLSCR2, PNOC, PPFIBP2, PPIA, PPP1R9A, PRPF4, PSMB10, RAB11FIP2, SFRP1, SLC29A1, SLC38A6, STIP1, ZWINT

Down-regulated or lower (72):
- ABHD2 (abhydrolase domain containing 2, acylglycerol lipase)
- ACAD8 (acyl-CoA dehydrogenase family member 8)
- ADRB3 (adrenoceptor beta 3)
- AGL (amylo-alpha-1,6-glucosidase and 4-alpha-glucanotransferase)
- ALOX5AP (arachidonate 5-lipoxygenase activating protein)
- ANO10 (anoctamin 10)
- AOX1 (aldehyde oxidase 1)
- ASF1B (anti-silencing function 1B histone chaperone)
- ATP5MJ (ATP synthase membrane subunit j)
- ATRX (ATRX chromatin remodeler)
- BRD3OS (BRD3 opposite strand)
- CACNA1I (calcium voltage-gated channel subunit alpha1 I)
- CCL5 (C-C motif chemokine ligand 5)
- CD164 (CD164 molecule)
- CDC25B (cell division cycle 25B)
- CHRNG (cholinergic receptor nicotinic gamma subunit)
- CIB2 (calcium and integrin binding family member 2)
- CLPTM1 (CLPTM1 regulator of GABA type A receptor forward trafficking)
- CNOT4 (CCR4-NOT transcription complex subunit 4)
- CORO1A (coronin 1A)
- CPOX (coproporphyrinogen oxidase)
- CREBL2 (cAMP responsive element binding protein like 2)
- DAXX (death domain associated protein)
- DCTN5 (dynactin subunit 5)
- DDR2 (discoidin domain receptor tyrosine kinase 2)
- DENR (density regulated re-initiation and release factor)
- DNAH6 (dynein axonemal heavy chain 6)
- DNAJC22 (DnaJ heat shock protein family (Hsp40) member C22)
- DNPH1 (2'-deoxynucleoside 5'-phosphate N-hydrolase 1)
- DOCK2 (dedicator of cytokinesis 2)
- EEF1D (eukaryotic translation elongation factor 1 delta)
- EHMT1 (euchromatic histone lysine methyltransferase 1)
- EIF2B3 (eukaryotic translation initiation factor 2B subunit gamma)
- EIF5B (eukaryotic translation initiation factor 5B)
- EPHA3 (EPH receptor A3)
- ERCC5 (ERCC excision repair 5, endonuclease)
- FAM120A (family with sequence similarity 120 member A)
- FMO2 (flavin containing dimethylaniline monoxygenase 2)
- GABBR1 (gamma-aminobutyric acid type B receptor subunit 1)
- GTF3C2 (general transcription factor IIIC subunit 2)
- HOXB8 (homeobox B8)
- IL12A (interleukin 12A)
- ISG20L2 (interferon stimulated exonuclease gene 20 like 2)
- KAZALD1 (Kazal type serine peptidase inhibitor domain 1)
- KCNAB1 (potassium voltage-gated channel subfamily A regulatory beta subunit 1)
- KIF22 (kinesin family member 22)
- KIF2A (kinesin family member 2A)
- KNOP1 (lysine rich nucleolar protein 1)
- LOC100507009
- LOX (lysyl oxidase)
- LRP10 (LDL receptor related protein 10)
- MTCL1 (microtubule crosslinking factor 1)
- NFE2L2 (NFE2 like bZIP transcription factor 2)
- NOP14-AS1 (NOP14 antisense RNA 1)
- NPAS2 (neuronal PAS domain protein 2)
- NPR2 (natriuretic peptide receptor 2)
- NR2E3 (nuclear receptor subfamily 2 group E member 3)
- NR3C1 (nuclear receptor subfamily 3 group C member 1)
- NR3C2 (nuclear receptor subfamily 3 group C member 2)
- NUDT21 (nudix hydrolase 21)
- PNLIPRP2 (pancreatic lipase related protein 2 (gene/pseudogene))
- PPWD1 (peptidylprolyl isomerase domain and WD repeat containing 1)
- PTPRC (protein tyrosine phosphatase receptor type C)
- PVALB (parvalbumin)
- PVR (PVR cell adhesion molecule)
- SEC22B (SEC22 homolog B, vesicle trafficking protein)
- SEC63 (SEC63 protein translocation regulator)
- SYTL2 (synaptotagmin like 2)
- TEX12 (testis expressed 12)
- TLR4 (toll like receptor 4)
- TP53BP2 (tumor protein p53 binding protein 2)
- ZNF10 (zinc finger protein 10)

Gene list: CPC006 A673 6H-dg-041-40.0
